Gene set: Srf homozygous Srf mutant (constitutive Srf treatment) mouse GSE1948 sample 1398
Species: Mus musculus
Database: Enrichr library Gene Perturbations from GEO
Study: GSE1948
Set type: genes differentially expressed after knockdown, knockout, mutation or overexpression of the named gene
Resource: http://www.ncbi.nlm.nih.gov/geo/

Up-regulated or higher (312):
2810025M15Rik, Aamp, Actb, Actg1, Actg2, Actl6a, Actr10, Ago2, Ahcy, Akap12, Akirin2, Anp32b, Apex1, Apoe, Aprt, Arf5, Arfgap2, Asns, Atf1, Atp5c1-ps, Atp5f1a, Atp5pb, Atp6v0c, Atp6v1d, Atp6v1g1,
Bcat1, Bex1, Birc5, Brd4, Calm2, Ccna2, Cct3, Cct4, Cct5, Cdc5l, Chaf1b, Chchd10, Chchd3, Chd4, Chtop, Ckb, Cops6, Cox5b, Cox6c, Crlf3, Csnk1a1, Cst3, Ctsa, Ctsl, Ddx1,
Ddx3x, Dnaja3, Dpp7, Dppa2, Eed, Eef2, Efna3, Egr1, Egr2, Eif1, Eif3b, Eif3c, Eif3m, Eif4a2, Eif4ebp1, Epb41l4aos, Erh, Ewsr1, Fabp3, Fbxo15, Fdps, Fgd1, Fkbp4, Fn1, Foxl1,
Fth1, Fxr1, G3bp2, Ganab, Gapdh, Gars1, Gas5, Get3, Gja1, Gjb3, Glmp, Gltp, Glud1, Gm11353, Gm11847, GM19286, Gm5643, Gm6570, Gm7367, Gpi1, Gsta4, Gtpbp4, H2az1, H2az2, H3c11,
H3f3a, H3f3b, Hells, Hibadh, Hk1, Hnrnpa2b1, Hnrnpl, Hspa4, Hspa8, Hspa9, Hspd1, Hspe1, Huwe1, Iars1, Ier2, Ifitm2, Igf2bp1, Igf2bp2, Impdh2, Itch, Itpk1, Jade1, Jarid2, Kat2b, Kdm3b,
Kif22, Klf10, Klf2, Klf4, Klf9, LOC100503116, LOC67527, Lta4h, Luc7l3, Lypla1, Matr3, Mcm2, Mcm3, Mcm4, Mcm5, Mdh2, Mif4gd, Mkrn1, Morf4l1, Mrpl15, Mrpl2, Mrps31, Mt1, Mt2, Mthfd2,
Myo10, Mypop, Napsa, Nars1, Drg1, Ndufv1, Nfyc, Nid2, Nodal, Nono, Nop53, Nop56, Nop58, Npm1, Npm3, Nr0b1, Nsmce4a, Nutf2, Ogfr, Pabpc1, Pabpn1, Pald1, Parp1, Pcbp1, Pcbp2,
Pdha1, Pdhb, Pgk1, Phb2, Phlda2, Pnrc2, Pold1, Polr2l, Pou5f1, Ppia, Ppp1cc, Ppp2r5a, Ppp2r5d, Ppp4c, Prdx1, Prmt1, Prpf19, Prpf8, Prpsap1, Psat1, Psmb5, Psmc6, Psmd4, Psmg1, Ptges3,
Ptgr1, Ptma, Pwp1, Qars1, Qdpr, Rab5a, Ranbp1, Rars1, Rbbp4, Rbbp7, Rbm14, Rest, Rnf208, Rnf4, Rnf7, Rpa1, Rpap1, Rpl10, Rpl21, Rpl23a, Rpl27a-ps4, Rpl28, Rpl3, Rpl7, Rps11,
Rps4x, Rps5, Rps6, Rragc, Rtraf, Samm50, Scd2, Sec16a, Sec31a, Sema4b, Serf2, Set, Sfr1, Sfxn1, Sgk1, Spp1, Sh3gl1, Skp1, Slc25a4, Slc25a5, Slc29a1, Slc3a2, Slc6a9, Slc7a3, Smad7,
Smarcb1, Smc4, Snhg1, Snrnp40, Snrpd3, Snrpe, Acat2, Socs2, Sox2, Sp1, Sp3, Srrt, Ss18, Ssr2, Stip1, Sumo3, Taf8, Tars1, Tbx3, Tcl1, Tfcp2l1, Tgif1, Thrap3, Timm23, Tkt,
Tle3, Tnip1, Top2a, Tpi1, Trap1a, Trh, Trim13, Trim28, Tuba3b, Tubb2a, Tubb5, U2af1, Uba2, Ubl3, Uhrf1, Ung, Uqcrb, Uqcrc1, Usf1, Utp4, Vapa, Vps26a, Vps35, Vps41, Wdr5,
Wdr82, Xpo1, Ybx3, Yes1, Ywhag, Ywhaq, Zfp36l1, Zfp42, Zfp960, Zfp97, Zfp982, Zic3

Down-regulated or lower (288):
Krt18 Ptov1 Sf3b5 Pkm Hsp90ab1 Timm8b Actn1 Wls Btg2 Itgb1 Cbfb S100a11 B2m Esyt1 Ubb Gm7426 Bcar1 Noct Sh3bp1 Bcap31 Basp1 Zmat3 Capn2 Bdnf Pnp
Acta1 Cyb5r3 Ctsd Myl12b Laptm4a Tspan4 Ptp4a2 Krt8 Sdhd Cript Rnf181 Gng5 Cyth2 Ybx1 Tmsb4x Akr1b8 Nfyb F2rl1 Itm2b Cdc42se2 Gadd45b Clic1 Rpl37 Cops9 Lman2
Lpp Csde1 Dsp Kdm3a Psmd14 Esd Klf5 Septin7 Hint1 Hcfc1r1 Chmp2a Sec61b Cyba Rpl19 Pcolce Llgl2 Ndufa5 Cyc1 Abcf1 Uqcc2 Sat1 Cox7a2 Sf3b6 Xpo7 Tmsb10
Atg2a Cldn6 Myadm Eef1a1 Anxa2 Nisch Sox11 Atp5mk Nop10 Rpl13a Calm1 Traf4 Rplp0 Dynll1 Ndufb7 Marchf5 Mbd3 Ube2r2 Arpc2 H2af-ps2 Mrps24 Mapk6 Pmp22 Lamc2 Mrps18b
Ccn2 Ddt Csf1 Cd81 Ilk Ywhaz Phgdh Grcc10 Tagln Tuba1b Rpl36 Atox1 Gtf2f2 Gsn Ssr3 Snrpc Rps2 Tpm3 Hspb2 Dmtn Gorasp2 Coa3 Nomo1 Gng10 Hmga2
Dusp9 Plin2 Glrx3 Fermt2 Cdk9 Cdc123 Eif4a3 Capns1 Rpl12-ps1 Gbx2 Suclg1 Cd24a Cks1b Sfn Nedd8 Krt19 Ndufb8 Phlda3 Cstb Uqcrq Snrpg Rcn2 App Snu13 Sem1
Pfn1 H19 Ap2m1 Rps23 Tsc22d1 Tpm4 Col4a1 Ppp1r18 Jund Vps28 H2ac6 Mtch1 Slc7a5 Dstn Fgf4 Rps28 Bud31 Ndufc1 Top1 Tuba1c Slc7a7 Peg3 Grk6 Marcksl1 Capzb
Eif3k Ptms Fkbp8 Atp1b3 Ndufs6 Atp5mj Vps29 Dcaf13 Abracl S100a6 Ptp4a1 Slc2a1 Flnb Dnajc8 Tpt1 Plk2 Csrp1 Myl12a Id2 Psma5 Mdm2 Rps7 Mprip Erdr1x Phldb2
Pmm1 Mrpl35 Ndufa11 1700073E17Rik Plekhb2 Smdt1 Akr1a1 Rps18-ps6 Hmgn1 Tcf15 Ckap2 Hyal2 Fh1 Bax Ccn1 Hat1 Myo1c Cog6 Tmed9 Sugt1 Rps3 Serpinh1 Plp2 Sec13 Cdc42
Tmod3 Tnpo2 Actr3 Emp1 Gsto1 Gnas Pomp Midn Arf1 Acta2 Dscaml1 Kdelr1 Anxa1 Rac1 Ssrp1 Rpl6 Sumo1 F11r Gm10221 Mfge8 Ankrd10 Brk1 Polr2g Prnp Ckap4
Perp Id3 Rhob Id1 Senp3 Tuba1a Eif3g Rraga Psmb1 Sec61g Rps26 Sparc Btf3 Sprr2g Psmd1 Rpsa-ps10 Uqcr10 Ndufa7 S100a10 Vmp1 Dctn3 Anxa3 Cdc20 Vamp8 Arhgdia
Ndufs5 Cops3 Asah1 Ube2n Arl2bp Atp5f1e Cope Erp29 Uqcrh Gm7334 Cdc37 Lgals1 Gnb2
